Organism: Homo sapiens
Source: Harmonizome dataset Carcinogenome Chemical Perturbation Carcinogenicity Signatures
Set type: small molecule perturbation
Association: gene-small molecule perturbation associations by differential expression of gene following small molecule perturbation
Measurement: gene expression by L1000 assay

Increased expression (4):
CISD1, NUDT9, TIPARP, IER3

Decreased expression (7):
- CDC20 (cell division cycle 20)
- S100A8 (S100 calcium binding protein A8)
- LAP3 (leucine aminopeptidase 3)
- VDAC1 (voltage dependent anion channel 1)
- KRT14 (keratin 14)
- PSMD10 (proteasome 26S subunit, non-ATPase 10)
- ZNF787 (zinc finger protein 787)

Gene list: CRCGN015_MCF10A_48H:K19
kynurenic-acid 103.62 um perturbation at 48 h in MCF10A (Carcinogenome)
